# LJP005 HEPG2 24H-GSK-1059615-3.33

Organism: Homo sapiens
Source: Enrichr library LINCS L1000 Chem Pert
Set type: genes differentially expressed after treatment with a drug or compound
Resource: https://clue.io/

Up-regulated or higher (68):
MAF SELENBP1 PFKM MAOA IGFBP1 POU2AF1 NIPSNAP1 HDAC6 PDE4A LGALS8 CCNG2 GSTA4 ZMYND8 ABCC5 CYP2B7P ERBB2 ERBB3 OPN3 MGAT4B GOLGA8H TSPAN13 WNK1 SATB1 MAP1B RAB40B
SLC7A11 NELL2 GRN MPDZ FOXO4 DNAJC12 COBL IGHM CFTR GSE1 ANKRD36B ATP9A GCLC UGDH ETV5 LOC100506168 EPS8 FAXDC2 GDPD5 PRAME PAX5 COLEC12 CST1 TNS3 CTDSP2
ABCC3 FGFR2 IGHD PCK2 CYBA CPT1A SYNE2 SYT1 SLC2A10 SULT1A1 GUSBP11 PYGL CPS1 RALGAPA1 CEACAM6 KLRK1 ITPR2 AGR2

Down-regulated or lower (75):
PLOD2, SRPRB, PGK1, CHORDC1, SPARCL1, MPZL2, MSMO1, CD24, CILP, SERPINA1, PNP, JMJD6, S100A2, MRPS16, GTPBP8, SF3B5, UQCRFS1, HCAR3, DHCR7, LUM, GUCY1A1, THY1, CHI3L1, GLIPR1, GYG1,
DDIT4, ALDOA, RRM2, ACKR3, SERPINE1, AMD1, PELI1, AK4, RBMS1, SRGN, CDC25A, S100A4, ELANE, ACAT2, ATP5MG, S100A8, CCNE2, SELL, POP5, NRIP1, DCN, SLC2A3, S100A7, CYCS, FKBP5,
ATP5MC1, SCD, G0S2, PHLDA2, NXT1, SFN, FOSL1, MRPL35, PBX3, PNO1, PLN, ODC1, NPY1R, FDX1, SFRP4, GCH1, MMP12, RGS5, KRT17, LOX, CXCL11, KRT14, EBP, SCGB2A1, HMGCS1
